# CDAN1 (DataSet_02_197)

Organism: Homo sapiens
Source: KnockTF
Method: differential expression after knockdown or knockout of a transcription factor or cofactor; direction is not given

Most changed genes, in the source's order (499):
PLS3, USHBP1, CHST5, CIDEC, HORMAD1, TNF, ARHGEF10L, ZNF827, SVOPL, IL24, DNASE1L3, LDB2, SLC4A8, ENTREP2, CRIP1, GAPDHS, TFAP2C, ST3GAL6, WNT11, SLAIN1, CA7, CMKLR1, APCDD1L, FOXP2, PLD4,
CREB3L3, KLK14, GPR20, CXCR4, GLS2, CAPN8, RND3, RHBDL3, NCF1C, CXorf58, FRY, VEGFD, ZBTB16, SAG, RUFY4, SLC13A5, ARHGEF37, PPAN-P2RY11, DTNA, TMEM71, UGT1A6, NEBL, PDC, ST8SIA5, LRRC49,
OVCH2, GCGR, DRD2, LHB, GALNT3, PTGIR, PEDS1-UBE2V1, NRXN2, RAMP1, MMP13, SIRPB2, ACSM4, DBIL5P2, PAK6, ANO1, CNDP1, NCAN, CELA1, ITGAD, CDC42EP5, CDH1, VAX2, SEMA3C, NKAIN1, SLC17A3,
MRO, LRRC43, SIGLEC15, DKFZp434J0226, ASIP, NRP2, PYY, C16orf89, KCNQ1, BMP7, PAX4, ATP13A4, CLVS2, TREML1, GABRB1, SLC22A1, ANTXRL, FOLR3, ZC3H12D, TNIP3, RTN1, PTH2, GOLGA6A, TRIM60, IGFL4,
NPY1R, CRHR1, SPACA4, ACTL9, DPYS, CHRNG, LOC283194, IL12RB1, XDH, RASAL3, PRG4, MATN3, IL2RA, CYP27A1, UNC80, UCN2, CDH22, CDH8, LRRN2, NIPAL4, RAX2, CBY2, INMT, GNGT1, HEATR4,
SLC38A3, LOC284648, COL16A1, IGSF22, NKD1, SYT1, PHACTR3, VWF, NHERF4, GJD4, GRAMD1C, MSMB, OVCH1, ADAMTS17, CFAP100, VWA5B2, DAB2IP, PRSS36, TREH, MYOF, SORCS2, LMO3, CPNE6, A4GNT, RAB9B,
HOOK1, SUSD4, ANKRD30A, ZNF385D, PTPN14, SLA, ERG, FAT3, SP7, SNTB1, PSG9, TMEM105, NLRP9, CC2D2B, OR1F2P, RPA4, DGKG, FABP6, PITX2, COXFA4L3, DNAI2, C2orf72, FOXD1, CIMIP2B, ADCY2,
OVOL2, RBMS1, GRM8, GDF10, COL10A1, ALDH3A2, SYS1-DBNDD2, CASP4, HEG1, CACNA1G, SEMA3G, ADAMTS2, CHGB, TYRP1, C4BPB, OTOR, PLEKHG3, NUP210L, KCNE4, NTN3, ROBO1, FAM187B, SLITRK1, ALOX12B, SLC9A9,
EPHA10, AGBL4, PSG3, VSIG8, MTRNR2L8, SNORA40, ACTL6B, DIO1, CNGA1, SKAP1, PLPP4, RPL23P8, AIFM3, SLC9A7, CRYGN, LEFTY1, EPO, ZNF483, NOXO1, B3GNT6, MIA, TRIM9, TNNC2, CYP17A1, CAMK2N2,
LIAT1, ABCC2, FNDC8, MYBPC2, MAP1LC3A, TULP1, PLPPR4, APOA1, LDB3, HOXC11, FOXJ1, ANGPTL3, MSI1, IL1RN, BCL2A1, PADI3, NPHP1, FAM124A, C10orf90, SH3RF2, SLAMF8, ZDHHC1, CCDC42, GARIN4, CAGE1,
MAB21L4, SNTG2, CIMIP2C, GLDC, ATP8B5P, CHST13, GJB5, FLJ45079, PCDHA5, UGT1A8, ALDH7A1, RAB19, TNFRSF4, TBC1D3C, GAB4, DUSP15, PMEPA1, ABI3BP, CRYBA2, KLK7, IL13, KRTAP5-1, GNRH2, TRIM39-RPP21, SPP1,
SLC14A1, ELSPBP1, LCN2, APOA2, GABRR2, H1-1, SPTBN5, SOX13, FUT6, TMEM171, FOLR2, UTS2R, SCAMP5, KCNRG, KANK3, TEKT2, ZSCAN10, MDH1B, TDRD10, TMEM212, KCNH3, CNTN5, TMEM184A, NOX1, SLC22A14,
OR13A1, TTC22, LYLDT1, WWTR1, GCNT3, SSX4B, MARVELD2, NOS2, CAMK2B, CELSR1, HAL, RASD2, ANXA13, SYDE1, EBI3, SLC26A8, NPR3, IL1R2, RGS4, PROX1, OBP2A, IRGC, CLEC10A, PPP1R1A, MARVELD3,
GC, HABP2, TUBA3E, PDE1C, FGF18, CABP1, PEX11A, CLEC12A, PROP1, LINC02915, GPC5, TFDP3, C14orf180, CLDN24, ACTL7A, FAM9C, ARMCX4, CCT8L2, LPA, SPATA31J1, LOC440700, LOC283038, PSG2, HP, ZNF488,
PKD1L3, PLSCR2, MUC6, TNFSF13B, SLC67A1-AS, GRIA3, TOX2, CCL25, SLCO4C1, CBY3, HPR, HHLA2, DPYSL4, PGM5, FGD3, KIF17, PNPLA3, TSPAN11, ACY3, ALOX5AP, TBX10, PLEKHB1, DQX1, SYCE1, PRAP1,
OMP, TLX2, KIRREL3, CCDC13, SUSD2, RASAL1, LBP, FUT5, NLRC5, PTGES, PPP1R3A, ADAMTSL3, ANKRD2, FIMP1, KLHL30, APOF, TMPRSS2, FAM131C, ZSCAN5B, SMCR5, GOLGA8IP, MOBP, ARTN, ANKK1, FRMD3,
CARMIL3, PRAM1, XKR9, INSYN2B, COL20A1, RBP7, TNFRSF18, SEPTIN4, USP50, METTL27, EBF4, SLC16A8, NR0B2, FITM1, DMRTC2, NEK10, CALB2, MYOZ1, CFAP276, TMEM121B, HTR3E, CDKL4, LINC02145, CDH26, CBLIF,
COL22A1, CCDC38, HOMER2, HMGA2, HTRA1, CYP2A7, MLPH, GCNT1, GTF2A1L, CRIM1, TLN2, TBC1D26, PRKN, CKM, COLQ, CD14, CYCSP52, FAIM2, SLX1B, ATP1A2, LY75, NAV3, SCTR, IRAK3, POU4F3,
TGFB2, MYO3A, NRP1, SEC14L5, GLI3, PKD2L1, UST, LCT, GPX7, GRIA2, TCP11, FFAR2, FGL2, C1QL1, PTPRE, PEBP4, RAX, FHOD3, IL33, BRDT, ADCYAP1, IL17RD, GDF9, SYNPO2L, CLEC3A,
ZNF610, KRT1, CXXC4, BDNF, TRIM72, RPL13AP3, KCNG2, LYNX1, CCDC149, NLRP10, SCN5A, NT5C1B, PCLO, MYBPC1, ZFP28, TMEM132E-DT, GGNBP1, FOXD4L5, TNFRSF25, PCDHGC4, VENTXP1, TBC1D29P, SSH3, GSDMC
